# CPC006 RMGI 6H-chemistry 2804-10.0

Organism: Homo sapiens
Source: Enrichr library LINCS L1000 Chem Pert
Set type: genes differentially expressed after treatment with a drug or compound
Resource: https://clue.io/

Up-regulated or higher (131):
- CCDC25 (coiled-coil domain containing 25)
- UBE2C (ubiquitin conjugating enzyme E2 C)
- CHRDL1 (chordin like 1)
- PRCP (prolylcarboxypeptidase)
- ABHD5 (abhydrolase domain containing 5, lysophosphatidic acid acyltransferase)
- EML3 (EMAP like 3)
- GAPDH (glyceraldehyde-3-phosphate dehydrogenase)
- LOXL1 (lysyl oxidase like 1)
- RMC1 (regulator of MON1-CCZ1)
- CAT (catalase)
- AMIGO2 (adhesion molecule with Ig like domain 2)
- AMT (aminomethyltransferase)
- CASP6 (caspase 6)
- MFNG (MFNG O-fucosylpeptide 3-beta-N-acetylglucosaminyltransferase)
- EP300 (EP300 lysine acetyltransferase)
- BSPRY (B-box and SPRY domain containing)
- EDEM3 (ER degradation enhancing alpha-mannosidase like protein 3)
- RECK (reversion inducing cysteine rich protein with kazal motifs)
- HADHA (hydroxyacyl-CoA dehydrogenase trifunctional multienzyme complex subunit alpha)
- CCDC144A (coiled-coil domain containing 144A)
- RAB11FIP2 (RAB11 family interacting protein 2)
- C11orf71 (chromosome 11 open reading frame 71)
- PLXND1 (plexin D1)
- ANKRD36BP2 (ankyrin repeat domain 36B pseudogene 2)
- ARFIP1 (ARF interacting protein 1)
- ERLIN1 (ER lipid raft associated 1)
- CPOX (coproporphyrinogen oxidase)
- NREP (neuronal regeneration related protein)
- ITGA10 (integrin subunit alpha 10)
- GOSR1 (golgi SNAP receptor complex member 1)
- NALF2 (NALCN channel auxiliary factor 2)
- ICAM3 (intercellular adhesion molecule 3)
- EDNRB (endothelin receptor type B)
- RITA1 (RBPJ interacting and tubulin associated 1)
- KIF5C (kinesin family member 5C)
- MPIG6B (megakaryocyte and platelet inhibitory receptor G6b)
- ANXA2P2 (annexin A2 pseudogene 2)
- CORO1A (coronin 1A)
- ASB4 (ankyrin repeat and SOCS box containing 4)
- CCL25 (C-C motif chemokine ligand 25)
- FOXJ3 (forkhead box J3)
- ERG (ETS transcription factor ERG)
- PWP1 (PWP1 homolog, endonuclein)
- AMACR (alpha-methylacyl-CoA racemase)
- PLS1 (plastin 1)
- AKR1C1 (aldo-keto reductase family 1 member C1)
- PHKB (phosphorylase kinase regulatory subunit beta)
- MELK (maternal embryonic leucine zipper kinase)
- THRA (thyroid hormone receptor alpha)
- DSG2 (desmoglein 2)
- BTD (biotinidase)
- HLTF (helicase like transcription factor)
- CYP2R1 (cytochrome P450 family 2 subfamily R member 1)
- ANXA2P1 (annexin A2 pseudogene 1)
- IGHM (immunoglobulin heavy constant mu)
- ATP9B (ATPase phospholipid transporting 9B)
- ADAM19 (ADAM metallopeptidase domain 19)
- DRD1 (dopamine receptor D1)
- CGREF1 (cell growth regulator with EF-hand domain 1)
- APPBP2 (amyloid beta precursor protein binding protein 2)
- CXCL13 (C-X-C motif chemokine ligand 13)
- CD44 (CD44 molecule (IN blood group))
- AK2 (adenylate kinase 2)
- SNCA (synuclein alpha)
- HNRNPH2 (heterogeneous nuclear ribonucleoprotein H2)
- AQP1 (aquaporin 1 (Colton blood group))
- ANP32A (acidic nuclear phosphoprotein 32 family member A)
- ATP6V1E1 (ATPase H+ transporting V1 subunit E1)
- C6orf62 (chromosome 6 open reading frame 62)
- DERA (deoxyribose-phosphate aldolase)
- CD6 (CD6 molecule)
- PHGDH (phosphoglycerate dehydrogenase)
- CLN3 (CLN3 lysosomal/endosomal transmembrane protein, battenin)
- DENR (density regulated re-initiation and release factor)
- BAP1 (BRCA1 associated deubiquitinase 1)
- CENPC (centromere protein C)
- GHITM (growth hormone inducible transmembrane protein)
- ADH5 (alcohol dehydrogenase 5 (class III), chi polypeptide)
- CCDC59 (coiled-coil domain containing 59)
- FLOT1 (flotillin 1)
- AKAP13 (A-kinase anchoring protein 13)
- UBE3B (ubiquitin protein ligase E3B)
- C5 (complement C5)
- CCHCR1 (coiled-coil alpha-helical rod protein 1)
- AMDHD2 (amidohydrolase domain containing 2)
- APBA1 (amyloid beta precursor protein binding family A member 1)
- ABCA5 (ATP binding cassette subfamily A member 5)
- ACO2 (aconitase 2)
- CMPK1 (cytidine/uridine monophosphate kinase 1)
- APOC4 (apolipoprotein C4)
- CPNE6 (copine 6)
- APOE (apolipoprotein E)
- AKAP9 (A-kinase anchoring protein 9)
- PTK2B (protein tyrosine kinase 2 beta)
- ANKRD12 (ankyrin repeat domain 12)
- CASKIN2 (CASK interacting protein 2)
- AKAP8L (A-kinase anchoring protein 8 like)
- ARPC2 (actin related protein 2/3 complex subunit 2)
- DNAI2 (dynein axonemal intermediate chain 2)
- GREM2 (gremlin 2, DAN family BMP antagonist)
- ASGR2 (asialoglycoprotein receptor 2)
- HERC6 (HECT and RLD domain containing E3 ubiquitin protein ligase family member 6)
- MNAT1 (MNAT1 component of CDK activating kinase)
- AMZ2 (archaelysin family metallopeptidase 2)
- ZNF287 (zinc finger protein 287)
- CCND1 (cyclin D1)
- GPR22 (G protein-coupled receptor 22)
- PKP3 (plakophilin 3)
- CCND3 (cyclin D3)
- HSPH1 (heat shock protein family H (Hsp110) member 1)
- ERAP1 (endoplasmic reticulum aminopeptidase 1)
- FN1 (fibronectin 1)
- APEH (acylaminoacyl-peptide hydrolase)
- CPNE3 (copine 3)
- HNRNPDL (heterogeneous nuclear ribonucleoprotein D like)
- HEMK1 (HemK methyltransferase 1, mitochondrial release factors N(5)-glutamine)
- ARHGAP25 (Rho GTPase activating protein 25)
- CDHR1 (cadherin related family member 1)
- HFE (homeostatic iron regulator)
- COPS7A (COP9 signalosome subunit 7A)
- CNTN1 (contactin 1)
- ZNF821 (zinc finger protein 821)
- VWA7 (von Willebrand factor A domain containing 7)
- CD81 (CD81 molecule)
- DICER1 (dicer 1, ribonuclease III)
- COQ8A (coenzyme Q8A)
- ZNF586 (zinc finger protein 586)
- FAM120A (family with sequence similarity 120 member A)
- HSP90B1 (heat shock protein 90 beta family member 1)
- UBQLN2 (ubiquilin 2)
- ADA (adenosine deaminase)

Down-regulated or lower (36):
BMP2, CAND2, CDK10, CEP57, COPS7B, CTNNA1, CUL9, CXCR5, CYFIP2, DNM2, DTNA, ENPP1, EPB41L1, ERBB2, FKBP4, FLJ42627, FSD1, HAVCR1, HEATR1, HNF4A, IGHM, IPO7, NCK2, NR4A3, NRG1,
NRP1, NUP188, PRPF18, RC3H2, SLC75A1, SMYD3, STAT5B, TM4SF1, WWC2, ZWILCH, ZXDC
